LJP009 MCF7 24H-ALW-II-38-3-1.11
Homo sapiens, Enrichr library LINCS L1000 Chem Pert

Set type: genes differentially expressed after treatment with a drug or compound
Resource: https://clue.io/

Up-regulated or higher (37):
ABLIM1 ALDH1A3 ALDH5A1 ANXA1 AREG AZGP1 BACH2 BPHL CCL5 CD200 CTSA DEPTOR DUSP4 DUSP6 EPHA2 ERBB2 F2RL1 F5 FOSL1 IGHM KRT23 LEF1 MT1X MTSS1 MUC5B
NELL2 NR4A2 NRIP1 PLSCR3 SCCPDH SERPINB5 SFRP1 SMAD3 TFF1 TIAM1 TRIM2 TUBB2A

Down-regulated or lower (39):
ADAMDEC1, ARHGDIB, BASP1, C3, COL4A5, CYP1B1, DLK1, ENG, FAM107A, GHR, GPX3, HCLS1, HLA-DQA1, KCNJ2, LIMCH1, LTBP1, LYN, MAGEA3, MECOM, NIBAN1, NLRP2, PLPP3, PLS3, RAD23B, RGS1,
RGS5, SAMSN1, SCGB1A1, SELENOP, SFTPB, SFTPC, SGK1, SLC11A2, SLC39A8, SLCO2B1, SUB1, TFPI, TMT1A, TPBG
